Organism: Homo sapiens
Source: Enrichr library Old CMAP
Set type: genes differentially expressed after treatment with a drug or compound
Resource: http://www.broadinstitute.org/cmap/

Up-regulated or higher (100):
- USP5 (ubiquitin specific peptidase 5)
- GPR4 (G protein-coupled receptor 4)
- P2RX1 (purinergic receptor P2X 1)
- DLL3 (delta like canonical Notch ligand 3)
- PDK2 (pyruvate dehydrogenase kinase 2)
- PYGB (glycogen phosphorylase B)
- PTPN18 (protein tyrosine phosphatase non-receptor type 18)
- WNT10B (Wnt family member 10B)
- CIZ1 (CDKN1A interacting zinc finger protein 1)
- KIFC3 (kinesin family member C3)
- TPI1 (triosephosphate isomerase 1)
- MINK1 (misshapen like kinase 1)
- MAOA (monoamine oxidase A)
- GRK5 (G protein-coupled receptor kinase 5)
- NUDT1 (nudix hydrolase 1)
- AURKAIP1 (aurora kinase A interacting protein 1)
- CHST5 (carbohydrate sulfotransferase 5)
- CDC45 (cell division cycle 45)
- TSKU (tsukushi, small leucine rich proteoglycan)
- NCOR1 (nuclear receptor corepressor 1)
- SYDE1 (synapse defective Rho GTPase activating protein 1)
- COPS7B (COP9 signalosome subunit 7B)
- KPTN (kaptin, actin binding protein)
- CTNNBIP1 (catenin beta interacting protein 1)
- NUDT2 (nudix hydrolase 2)
- MAN1C1 (mannosidase alpha class 1C member 1)
- FKBP8 (FKBP prolyl isomerase 8)
- WDR4 (WDR4 tRNA N7-guanosine methyltransferase non-catalytic subunit)
- MID2 (midline 2)
- KLHL24 (kelch like family member 24)
- CEACAM6 (CEA cell adhesion molecule 6)
- ABCB6 (ATP binding cassette subfamily B member 6 (LAN blood group))
- CDC42EP1 (CDC42 effector protein 1)
- SURF2 (surfeit 2)
- ZSCAN26 (zinc finger and SCAN domain containing 26)
- N4BP1 (NEDD4 binding protein 1)
- PLCD1 (phospholipase C delta 1)
- TFB1M (transcription factor B1, mitochondrial)
- F3 (coagulation factor III, tissue factor)
- MACROH2A2 (macroH2A.2 histone)
- APBA2 (amyloid beta precursor protein binding family A member 2)
- SEC23A (SEC23 homolog A, COPII component)
- ADAM8 (ADAM metallopeptidase domain 8)
- NPHP4 (nephrocystin 4)
- TRAPPC2 (trafficking protein particle complex subunit 2)
- RGS19 (regulator of G protein signaling 19)
- EPN3 (epsin 3)
- NNMT (nicotinamide N-methyltransferase)
- PSMD11 (proteasome 26S subunit, non-ATPase 11)
- PODXL (podocalyxin like)
- PRRC2B (proline rich coiled-coil 2B)
- TBC1D22A (TBC1 domain family member 22A)
- TCF7L2 (transcription factor 7 like 2)
- MAPK7 (mitogen-activated protein kinase 7)
- SBF1 (SET binding factor 1)
- TNNI3 (troponin I3, cardiac type)
- HEMK1 (HemK methyltransferase 1, mitochondrial release factors N(5)-glutamine)
- PTGDS (prostaglandin D2 synthase)
- GFER (growth factor, augmenter of liver regeneration)
- CHAF1A (chromatin assembly factor 1 subunit A)
- TMEM80 (transmembrane protein 80)
- APLP1 (amyloid beta precursor like protein 1)
- TCIRG1 (T cell immune regulator 1, ATPase H+ transporting V0 subunit a3)
- ETAA1 (ETAA1 activator of ATR kinase)
- ASAP1-IT1 (ASAP1 intronic transcript 1)
- OXLD1 (oxidoreductase like domain containing 1)
- ANKZF1 (ankyrin repeat and zinc finger peptidyl tRNA hydrolase 1)
- CBX6 (chromobox 6)
- PDGFB (platelet derived growth factor subunit B)
- GEMIN4 (gem nuclear organelle associated protein 4)
- ENOSF1 (enolase superfamily member 1)
- SETDB1 (SET domain bifurcated histone lysine methyltransferase 1)
- PSG4 (pregnancy specific beta-1-glycoprotein 4)
- IGHM (immunoglobulin heavy constant mu)
- ENG (endoglin)
- METRN (meteorin, glial cell differentiation regulator)
- SQLE (squalene epoxidase)
- RBM47 (RNA binding motif protein 47)
- NPDC1 (neural proliferation, differentiation and control 1)
- PLCG1 (phospholipase C gamma 1)
- WIZ (WIZ zinc finger)
- H3C8 (H3 clustered histone 8)
- WSCD1 (WSC domain sialate O sulfotransferase 1)
- GAL3ST4 (galactose-3-O-sulfotransferase 4)
- GMEB1 (glucocorticoid modulatory element binding protein 1)
- STK10 (serine/threonine kinase 10)
- LRRC14 (leucine rich repeat containing 14)
- BIK (BCL2 interacting killer)
- GTPBP1 (GTP binding protein 1)
- SIGIRR (single Ig and TIR domain containing)
- CD2BP2 (CD2 cytoplasmic tail binding protein 2)
- EPOR (erythropoietin receptor)
- PLXNB2 (plexin B2)
- CST4 (cystatin S)
- ZNF580 (zinc finger protein 580)
- TLN2 (talin 2)
- XPC (XPC complex subunit, DNA damage recognition and repair factor)
- CDH2 (cadherin 2)
- MDC1 (mediator of DNA damage checkpoint 1)
- GMPR (guanosine monophosphate reductase)

Down-regulated or lower (100):
- TOP2B (DNA topoisomerase II beta)
- SELP (selectin P)
- AATF (apoptosis antagonizing transcription factor)
- WDR73 (WD repeat domain 73)
- PEX2 (peroxisomal biogenesis factor 2)
- NCBP3 (nuclear cap binding subunit 3)
- CSNK1G3 (casein kinase 1 gamma 3)
- ZCCHC8 (zinc finger CCHC-type containing 8)
- CLASRP (CLK4 associating serine/arginine rich protein)
- ADAT1 (adenosine deaminase tRNA specific 1)
- DSE (dermatan sulfate epimerase)
- NAA50 (N-alpha-acetyltransferase 50, NatE catalytic subunit)
- PAGR1 (PAXIP1 associated glutamate rich protein 1)
- BORA (BORA aurora kinase A activator)
- SLC2A10 (solute carrier family 2 member 10)
- DCK (deoxycytidine kinase)
- MED23 (mediator complex subunit 23)
- PLCXD1 (phosphatidylinositol specific phospholipase C X domain containing 1)
- KIAA0753 (KIAA0753)
- TVP23B (trans-golgi network vesicle protein 23 homolog B)
- MT1HL1 (metallothionein 1H like 1)
- H2BC4 (H2B clustered histone 4)
- UBA5 (ubiquitin like modifier activating enzyme 5)
- APIP (APAF1 interacting protein)
- PRRG1 (proline rich and Gla domain 1)
- RFWD3 (ring finger and WD repeat domain 3)
- DMBT1 (deleted in malignant brain tumors 1)
- CRYL1 (crystallin lambda 1)
- LRIF1 (ligand dependent nuclear receptor interacting factor 1)
- LACTB2 (lactamase beta 2)
- AIDA (axin interactor, dorsalization associated)
- UBE2NL (ubiquitin conjugating enzyme E2 N like (gene/pseudogene))
- FPGT (fucose-1-phosphate guanylyltransferase)
- ZNF652 (zinc finger protein 652)
- SECTM1 (secreted and transmembrane 1)
- ACTL6A (actin like 6A)
- CDC42SE1 (CDC42 small effector 1)
- LGR4 (leucine rich repeat containing G protein-coupled receptor 4)
- ESF1 (ESF1 nucleolar pre-rRNA processing protein)
- H1-0 (H1.0 linker histone)
- LBR (lamin B receptor)
- VSIG10 (V-set and immunoglobulin domain containing 10)
- CLGN (calmegin)
- ARHGEF1 (Rho guanine nucleotide exchange factor 1)
- USP21 (ubiquitin specific peptidase 21)
- NAA16 (N-alpha-acetyltransferase 16, NatA auxiliary subunit)
- NT5E (5'-nucleotidase ecto)
- CCDC91 (coiled-coil domain containing 91)
- KIF18A (kinesin family member 18A)
- TOMM22 (translocase of outer mitochondrial membrane 22)
- PRELID3B (PRELI domain containing 3B)
- MTMR6 (myotubularin related protein 6)
- MSH2 (mutS homolog 2)
- PCNX4 (pecanex 4)
- CLDND1 (claudin domain containing 1)
- ANKRA2 (ankyrin repeat family A member 2)
- ACAP2 (ArfGAP with coiled-coil, ankyrin repeat and PH domains 2)
- CSGALNACT2 (chondroitin sulfate N-acetylgalactosaminyltransferase 2)
- GTF2F2 (general transcription factor IIF subunit 2)
- ADGRG6 (adhesion G protein-coupled receptor G6)
- CHORDC1 (cysteine and histidine rich domain containing 1)
- PRPF38B (pre-mRNA processing factor 38B)
- DLD (dihydrolipoamide dehydrogenase)
- CDKN1A (cyclin dependent kinase inhibitor 1A)
- COMMD8 (COMM domain containing 8)
- PEG10 (paternally expressed 10)
- RPA2 (replication protein A2)
- NCAPG2 (non-SMC condensin II complex subunit G2)
- PBX3 (PBX homeobox 3)
- MRPS15 (mitochondrial ribosomal protein S15)
- NCAPH (non-SMC condensin I complex subunit H)
- DSN1 (DSN1 component of MIS12 kinetochore complex)
- INPP5F (inositol polyphosphate-5-phosphatase F)
- MED17 (mediator complex subunit 17)
- USP8 (ubiquitin specific peptidase 8)
- ZDHHC13 (zDHHC palmitoyltransferase 13)
- PDCD10 (programmed cell death 10)
- EXOC5 (exocyst complex component 5)
- CLK2 (CDC like kinase 2)
- NEDD8 (NEDD8 ubiquitin like modifier)
- MPP1 (MAGUK p55 scaffold protein 1)
- IFNA17 (interferon alpha 17)
- SHCBP1 (SHC binding and spindle associated 1)
- GLOD4 (glyoxalase domain containing 4)
- SLC30A9 (solute carrier family 30 member 9)
- CTNNAL1 (catenin alpha like 1)
- HACD2 (3-hydroxyacyl-CoA dehydratase 2)
- PTPN3 (protein tyrosine phosphatase non-receptor type 3)
- PLK2 (polo like kinase 2)
- RLIG1 (RNA 5'-phosphate and 3'-OH ligase 1)
- LYRM2 (LYR motif containing 2)
- JRKL (JRK like)
- MOCS2 (molybdenum cofactor synthesis 2)
- LRCH3 (leucine rich repeats and calponin homology domain containing 3)
- DCAF6 (DDB1 and CUL4 associated factor 6)
- PTER (phosphotriesterase related)
- NECTIN3 (nectin cell adhesion molecule 3)
- SNAI2 (snail family transcriptional repressor 2)
- CPOX (coproporphyrinogen oxidase)
- FZD6 (frizzled class receptor 6)

Set: apomorphine-1923
